LJP006 MCF10A 24H-celastrol-3.33
Homo sapiens, Enrichr library LINCS L1000 Chem Pert

Set type: genes differentially expressed after treatment with a drug or compound
Resource: https://clue.io/

Up-regulated or higher (166):
A2M, ABHD4, ACKR3, AIF1, ALDOC, AOC1, ARMCX3, ATF3, ATXN1, BAMBI, BBOX1, BLNK, BNIP3L, CADM1, CBLB, CCL5, CD300A, CEBPA, CEBPG, CHAC1, CHIC2, CRYAB, CSRP2, CYBB, DAB2,
DACH1, DDIT3, DDR2, DHRS2, DNAJB1, DNAJB2, DNAJB9, DRC9, EIF2AK3, EPM2AIP1, ERBB4, FABP7, FAM110B, FAM117A, FCER1G, FCGR2B, FOS, FOXD1, FOXO4, FZD7, GABARAPL1, GADD45B, GALNT6, GATA3, GATM,
GEM, GLRX, GNAS, GPRC5B, GPX3, H1-2, H2AC6, H2AC8, H2BC12, H2BC8, HBB, HBD, HES1, HLA-DQA1, HLA-DQB1, HMOX1, HSPA13, HSPA2, HSPA6, HSPH1, ID2, IFRD1, IGFBP3, IGKV1-5, IL6,
INSR, ITGA4, JMJD6, KDM3A, KDM5B, KLHL24, LCP1, LGALS8, LIN37, LOX, LTF, LYN, LYPD1, LYZ, MAB21L1, MAP1LC3B, MATN2, MDK, MEIS2, MLLT11, MNDA, MXI1, NEU1, NTRK2, NUPR1,
OSER1, PEG10, PHGDH, PLCB1, PLIN2, PLPP3, PLPPR4, PMAIP1, PPP1R15A, PROM1, PTCH1, PTN, PTX3, QPRT, RAD9A, RASGRP1, RB1CC1, RBP4, REEP1, REG1A, RGS1, RGS16, RGS2, RIOK3, RNMT,
RRAGD, RYBP, SC5D, SCGB2A1, SCN3A, SCYL3, SDC2, SEC24A, SELENOP, SERPINH1, SH3BGR, SLC2A3, SLC7A11, SMAD7, SMIM7, SNHG32, SOX4, SPAG4, SPARCL1, STC1, STC2, SUCO, TAGLN, TBX3, TENT5A,
TF, TMEM45A, TSC22D3, TUBB2A, TUFT1, TWIST1, TYROBP, UBXN7, VWA5A, WIPI1, XBP1, ZBTB43, ZIC1, ZNF292, ZNF423, ZNF91

Down-regulated or lower (78):
UBE3C MYC SPINT2 TIMM9 CCNB2 MLPH TYMS RAB31 TOP2A MTHFD1 TAX1BP3 KRT7 CTPS1 CD59 AREG PAICS TSPAN3 ATP6V1D CDC25B MCUB SERPINE2 TMX1 PLK1 SCNN1A LXN
ABCE1 ANP32A MYOF CCNA2 SRSF1 COMMD8 CALM1 NT5E GTF2H5 NPY1R EIF5A WDR1 TMEM14A TBL1X ICMT STUB1 ENO1 ACTN1 POLE2 MYCBP CENPA RRM2 CCND1 PON2 MELK
TUBB OPN3 RAC2 KIF20A MCM6 LBR PCNA S100A10 PCLAF SUCLG2 HMGB3 SLIRP EFEMP1 FAM120A PLS3 BLVRA AHNAK2 DLGAP5 JADE2 CDC20 FGFR3 JPT2 ELAVL1 EIF2S1 LDHB
CNIH1 CAV2 TGFBR2
